# mesoridazine-2874

Organism: Homo sapiens
Source: Enrichr library Old CMAP
Set type: genes differentially expressed after treatment with a drug or compound
Resource: http://www.broadinstitute.org/cmap/

Up-regulated or higher (100):
HCN2, MAPK8IP3, CEP41, MCTP1, PPP4R4, GPR39, SPINK2, LOC171220, ALDOB, SLCO3A1, CFAP410, CHRNB1, KLHL20, ZMIZ2, KCNIP1, RBP4, AGER, CHRNA3, ADGRE1, APOL1, CYP17A1, FGF1, IL1RN, SYT5, TEP1,
IL23A, DPF1, RHBG, C10orf95, SRPX, QTGAL, TNFRSF25, NPFFR1, KRT31, LAMC2, BTG2, TBC1D2, HOXB6, ITGB3, LOC100286895, SLN, TRIM29, AADAC, PML, CT55, HOXB2, XPNPEP1, RND2, TNFRSF17, CDH6,
BEGAIN, HYAL3, ZFP36L2, FHL5, PSG3, HCN4, ZBTB20, ERO1B, CES3, PLK3, SERPINB9, CD82, MADCAM1, MOB1A, C3orf18, PLIN2, SEMG1, MLN, DNAH9, GRK2, CYLD, SH2D2A, AAMDC, STIM1, SDS,
CYLC1, MYCNOS, LINC03124, KLK13, OAS2, ANXA2P1, ZNF286A, SLC25A30, WASL, ATP12A, HDAC7, ACTC1, ITPR1, CNGB3, ANGPT1, MUC5AC, MME, ICA1, RUNX1, TMOD2, NECTIN1, PKD1L1-AS1, RPS3A, KRT17, PLSCR2

Down-regulated or lower (100):
LOC729799, DRC9, RAB11FIP1, CRISPLD2, ZNF85, DNM1, ZNF428, C1orf105, NPIPB15, FCHO1, PRR4, MRPL2, PNPLA6, CHST7, CHKB, GEMIN8, ZDHHC14, C3, GPATCH3, USP6NL, PMM1, FLT4, NUDT13, TH, KLF3,
AMT, IP6K1, NPM3, XAB2, ZNF516, KANSL1L, CYP27B1, ACTG2, QTRT1, PEX26, LGALS3BP, YY2, LOC100291860, TUBA3D, HERC6, ZNF747, PLCB3, BFSP1, MEIS1, B4GALNT1, SLC8B1, SMARCB1, ALG12, PTPRU, TM6SF1,
FAM50B, ITGA5, FKBP1B, IGSF1, PIP5K1C, GNL3LP1, MICAL1, ARHGDIB, NALF2, RAB11FIP5, SYCP2, PLEKHO2, KIAA0232, PLD3, GLS2, TMOD1, NFE2L3, FAM30A, TTLL1, RASSF1, GPATCH2L, CTNNBIP1, GRINA, C1orf159, PDK1,
VASH2, ZSCAN2, LOC100288941, POMT2, ETAA1, MON1B, COPS7B, TRPM4, CBX7, RPAP1, CCNL2, H2BC11, EFNA3, PTK6, DGAT1, GPR143, NOC2L, EPHX2, TRAIP, FUZ, H3C2, SPR, FAN1, CENPQ, NLRX1
